BRD-K00498462
Homo sapiens, Harmonizome dataset LINCS L1000 CMAP Chemical Perturbation Consensus Signatures

Set type: small molecule perturbation
Association: gene-small molecule associations by differential expression of gene following small molecule perturbation
Measurement: gene expression by L1000 assay

Increased expression (11):
SYNGR3, NGRN, UTP20, CCR7, ERICH1, XPO7, PSMD9, ARIH2, KCNAB3, GRM1, PTPRG

Decreased expression (13):
ZDHHC6, RPL39L, DLG4, TLR5, PLAAT3, SRSF3, CLDN8, ADCY10, ADRA2B, FXR1, UNC93B1, TSHZ2, CXADR
